Gene list: BRD-K96101240
Species: Homo sapiens
Database: Harmonizome dataset LINCS L1000 CMAP Chemical Perturbation Consensus Signatures
Set type: small molecule perturbation
Association: gene-small molecule associations by differential expression of gene following small molecule perturbation
Measurement: gene expression by L1000 assay

Increased expression (306):
RPL36, LGALS4, NME1, GNG3, DOC2A, ARHGDIG, RASGRP2, ADAP1, OLA1, RASAL1, PRR34, SYN1, DISC1, MICAL1, KBTBD11, TUBB6, LSR, RPL38, TSPO2, PGF, CHRNG, CACNG3, SMPD2, S100G, DOK3,
RBM38, CALB2, MYO15B, TMEM59L, MAP2K2, TSPAN32, SLC22A14, CAMK2A, ATP5F1D, AHCY, EDEM2, FABP7, CLDN18, CRYBG2, CFAP70, KCNK7, EPS8L3, BICDL1, VILL, FGF22, KCNAB2, NCR2, RPIA, CDKN1A, CDKN2D,
COX5A, GYPC, CA2, LMTK2, GET1, AEN, SLC17A6, CD37, AKR1B10, MDH2, CHODL, CD5, CBX4, PRSS50, SCN3B, SNRPF, SIGLEC5, TACR3, ESRRA, SLC7A4, MYO16, GRM2, TGM3, IFNA21, ARPC1A,
PLA2G10, ZNF787, RNF126, SNCB, ATOH1, GCM1, GJB3, RPLP2, SRY, SLURP1, CHRM5, NEFM, KRT83, ASRGL1, ADISSP, EPHB6, LAMP5, FUT3, BARX2, ZBTB24, GNAI2, RNASET2, BMP7, OASL, DNAJA4,
INPP5D, TMSB10, GALNT3, MED9, BBOX1, TOX4, THOC7, KISS1, TTC22, GH2, SLC7A1, PCBP3, PAK3, EEF2, TRIM15, GFOD2, HSPA2, H2AX, GNB3, SLC17A9, STMN2, VDAC1, USP13, DDX49, CCK,
DRC4, PRDM8, GNB2, S100A14, NMRK2, CCKBR, BEST2, PEBP1, MYBPH, PPP6R1, ASIC4, HSPE1, INAVA, GRK2, SGTA, CAMKV, SULT4A1, SLC7A5, HMGB1, IER5, PYGM, ELF1, GJA3, HS3ST2, BCL11A,
SYPL1, IFNA10, RRP9, POLR2J, CLTB, CD93, GFUS, EBNA1BP2, PIP5K1B, SCRIB, ELAVL4, GJD2, KCNE4, DOK5, FRAS1, HPCAL4, SLC5A4, AAMP, ZNF835, TRH, LAD1, HMBS, SIRT7, MRPL12, CDHR5,
SLC10A2, MYO1A, H1-0, UBE2S, ARHGEF16, HEYL, CPNE6, TUBA1C, RPL14, LGALS1, BOP1, EEF1D, GID8, TFF2, CDK5R2, IFNA17, NOC2L, LINC03124, MC4R, SLC38A1, TUBA1B, CALY, CTSE, LIPG, EPB41,
HPS1, RHO, ANGPT4, RPS11, DEFB1, PLEKHG6, RASSF7, CLN6, RPS28, CA7, GNAS, HSD3B2, NCAN, PLXNA2, VRTN, APOC2, POM121L2, CAV3, MBOAT7, PPARA, SERPINB2, PTDSS2, TCAP, ISOC2, ANXA3,
TBC1D29P, KIF5A, ACYP1, IGSF1, BSG, MBD3, PCYT2, TOLLIP, C1orf105, NSMF, HRK, ACTB, NECAB3, CDT1, HRAS, TESC, AVPR1B, UGT2B28, NAMPT, KLK7, UGT2A3, AGPAT5, SLC16A3, TIMM44, RGCC,
P4HB, DNASE1L2, KLHL21, EZR, AKAP17A, CETN1, FRS3, POU5F1B, GFRA4, SLC6A11, C2CD2L, ARMC6, GSTP1, THEM6, MYL11, PSMF1, RPS17, CRCT1, SLC17A3, GHSR, KRT85, FHL1, TNNI1, MTDH, SLC24A2,
TM4SF5, DNM2, GDAP1L1, MRTFA, SLC47A1, ASB6, TTYH1, GAL3ST1, CDC34, ACTA1, CASR, TNNT2, STX11, VSNL1, EPN1, SLC25A6, APOBEC2, SLC6A3, DHX34, TCTN2, RPS25, CHRNA1, ARHGEF1, ECM1, ADGRB1,
HSPA9, LGALS13, CALCR, PRMT2IP, MYH3, MAPK3

Decreased expression (243):
DDX52, RPS18, RPL32, BTN3A2, BTN3A3, FEZ2, BTN2A2, HARS2, RPAP3, CSN2, GNPDA1, LRCH3, SYNRG, FAM149B1, PPIA, DDHD2, RPS23, FAM50B, CFH, MCTP1, BTN2A1, DGLUCY, QSER1, GOLGA1, IL27RA,
MARK1, S100PBP, HMGCL, CDR1, MR1, PNISR, DCAF8, C1RL, MSH3, MANEA, GBP2, UTP25, PSMB10, RPL37A, LRBA, ZNF318, TNFRSF9, SCARA3, VAMP4, MCCC1, PAAF1, CLCC1, RPL23A, BTN3A1, TRIM44,
VPS50, RAB28, LRP1, NDUFS2, MON2, ZNHIT6, IFT74, WWP2, JPT2, MAGEA11, PPP1R8, ZNF302, LANCL2, PIK3C3, DVL3, HCP5, DNAJC12, PSMB9, RPS10, MRFAP1L1, PLCB4, STX4, RCOR3, SUOX, TRAPPC11,
GPR171, TRIM32, RPAP2, ZNF587, SOCS5, PIK3R3, DNAJC16, PEF1, HLA-DMA, TNFAIP1, EEF1AKMT3, ECM2, HDAC3, VPS13C, ACOT13, EXOC2, YEATS4, NCBP3, DNALI1, TRMT1L, TRIM38, GFOD3P, MYO1D, CCNT2, BDH2,
RARS1, FOLH1B, ANKH, CISD1, RPGRIP1L, CASP6, ACTR8, CSTF2T, TUBGCP5, PYCR1, IFT70A, ADAM12, GCFC2, HGSNAT, UPK1B, SMUG1, DDX19A, CLIC2, ZNF672, PLA2R1, STAT5A, UBE2Z, PDE10A, MAGEA3, ZNF227,
NBR1, GIMAP5, HMGN5, EPHX1, ZNF334, TFEC, ADCY6, NUP205, SIK2, ARL3, HES1, ZNF200, AGGF1, PLA2G12A, DOCK1, CT62, HOXC10, PBX1, MON1B, KIAA0586, THNSL1, LPAR1, DST, MRTFB, CEP63,
RWDD2A, HS3ST1, DDX23, HMG20A, SMARCA2, SAYSD1, EDDM3A, LEPR, DBT, BBS7, GLMN, AGO1, CTSK, CDK2, ZBED5, ALDH18A1, FBN1, CYLD, IL10, TRIP11, UBE2L6, PRDM13, RAB5B, FBXO22, ACP2,
KLHL20, TPBG, CCPG1, WDR59, RIT1, TXNDC15, MAF, ZNF532, VPS35L, UPF3B, NRN1, ATP9A, PPIE, ANGPTL2, COL14A1, ZNF287, ZKSCAN4, RPL41, ATPAF2, PLAGL2, ZNF467, CEP97, LAPTM4B, ZCCHC24, TRIM27,
SCGB1A1, STX6, RUNX2, TAPBP, CDC5L, NIN, TBC1D2B, EEA1, GLCE, ZNF112, TCEA2, VKORC1, KLRC3, TXLNA, F8, UBE2D4, TRDMT1, RPH3AL, CBX5, TFF3, CYP2F1, MAGEA12, MMP13, ING2, DPYD,
CSAD, NEK9, ALX1, NIT1, RPS6KC1, MYLIP, NR1H3, BACE2, ZSCAN9, BEX3, DRAM1, TDP1, CCDC106, GATAD1, DCAF1, BLTP3B, MAN1A2, DAAM2
